Organism: Mus musculus
Source: Enrichr library HDSigDB Mouse 2021
Set type: gene signatures collected for Huntington's disease research
Resource: https://www.hdinhd.org/

Genes (163):
Sh2d3c, Ddx39a, Il17re, Syp, Lcn2, Gchfr, Mycn, Cox4i2, Ift27, Cacnb1, Chrna3, Grk5, Mfsd2a, Ctrc, Hes1, Cd9, Pcdhgb7, Rai1, Bmp2, Pole, Rnf217, Pigw, Il20ra, Ccl7, Sox12,
Slc18a1, Srebf1, Myof, Slc31a1, Tmem132e, Pde3a, Lgals1, Apool, Map3k6, Fahd1, Glod5, Ngfr, Ffar3, Krt18, Mmp2, Apoe, Fam163a, Pgm2, Irf2bpl, Ppfia2, Tdrd5, Tm4sf1, Rgs4, Etv4, Cilp,
Pnoc, Dhx34, Man1a2, Krt76, Ly6d, Scx, Abracl, Doc2b, Ttc9b, Id1, Ppfibp2, Serpine1, Cxcl14, Hsd17b7, Mcm5, Dbh, Ptbp3, Pde4b, Pold1, Apobec2, Pelo, Zmynd8, Gch1, Mei1, Tmem147,
Clmn, Rrh, Zar1, Stard4, Abhd2, Kcng2, Slit3, Stc2, Nnat, Tspan1, Sec61b, Trim36, Dgkh, Upp1, Atp11a, Tead1, Asic4, Bmyc, Cfap53, Trappc9, S100a4, Cd3g, Scg2, Ddc, Krt8,
Hamp2, Tm4sf4, Arhgef28, Phc1, Ecm1, Nsg1, Smarcal1, Qrsl1, Tpm3, Bmp7, Parva, Etv5, Rbp4, Chaf1a, Cdk6, Galk1, Slc4a8, Lpcat2, Plekhb1, Atcay, S100a6, P2ry12, Hid1, Apoc4, Skap1,
Gse1, Cxxc1, Ube2l6, Oscar, Epb41l4a, Arhgef40, Tpbgl, Mageh1, Epsti1, Paxip1, Gjb5, Ap3s1, Pcdha5, Chgb, Sgpp2, Spa17, Lyl1, A4galt, Bok, Dlk1, Brinp2, Bcdin3d, Fam110b, Rcc2, Cck,
Osbpl10, Spp2, Dysf, Trim47, Fam162a, Rfc3, Th, Smtn, Cadm1, Tenm4, Ptpn18, Vasn, C1ql1

Gene set: Genes Down-Regulated In PC12 Htt-Q74 Vs PC12 Htt-Q23 Upon 96 H Of Induction PMID28499347
Study: PMID:28499347
